Gene set: Transporters Present Post-Transplant Gvhd GSE102228 1
Species: Homo sapiens
Database: Enrichr library RNAseq Automatic GEO Signatures Human
Study: GSE102228
Set type: genes differentially expressed between conditions of a GEO RNA-seq study

Up-regulated or higher (250):
AAMDC, ABC13-47488600E17.1, ABCC12, ABCC5, ABHD4, ACSL1, ADA, ADAM28, ADGRG1, ADH7, AKR1B10, AKR1C1, AKR7A3, AKR7L, ALDH1L2, ALDH3A1, AMTN, ANGPTL3, APLP1, APOA1, ARHGAP18, ARHGAP24, ARHGEF28, ARHGEF37, ASPHD1,
ATP4A, ATP4B, ATXN7L3B, AZGP1, BAIAP2, BARX1, BEX5, BHMT, BPIFB1, C11orf52, C14orf180, C16orf89, C1orf116, C5, C6orf132, CA11, CA9, CACNA2D1, CAPN6, CAPN8, CARNS1, CBLIF, CCKAR, CCKBR, CCL11,
CDK14, CEP85L, CFAP73, CGNL1, CLDN18, CLIC6, COBLL1, COL22A1, COQ8A, CPA2, CTSE, CTXND1, CXCL17, CYB5A, CYB5R1, CYP2C8, CYP2C9, CYSTM1, DAZ1, DAZ2, DBP, DEPTOR, DGKD, DHRS7, DIO2,
DIPK1C, DMRTA1, DPT, DUSP4, EDA, EDARADD, EEF1A2, EEIG1, ELL2, ENTREP1, EPB41L1, ERO1B, ESRRG, FA2H, FAM107B, FAM174B, FBP1, FBP2, FBXO2, FER1L4, FLRT3, FMO6P, FMOD, FOXA1, FOXP4,
FOXQ1, FRY, FUT1, FUT9, GABRB3, GABRG2, GAMT, GATA4, GATA5, GATA6, GC, GCKR, GCNT4, GHRL, GKN1, GKN2, GLRB, GNAZ, GOLGA2P7, GPER1, GPR155, GPRC5B, GPRC5C, GRAMD1B, GSTA1,
GSTM3, GUCA1C, GULP1, HBEGF, HID1, HOMER2, HS6ST3, HTR1E, IGFBP2, IGFBP3, INSIG2, ISL1, KCNE2, KCNJ16, KCNMB2, KCTD8, KIAA1958, KLK11, LEPR, LGALS9B, LHX5, LMO4, LONRF2, LRMDA, LRRC17,
LRRC24, LYPD6B, MAL, MAP7D2, MATCAP2, MECOM, MSMB, MUC5AC, MUC6, MYRF, NALCN, NCMAP, NFE2L2, NMD3, NRG4, NTN4, ODAM, ORM1, OTUD1, PABPC4, PACSIN3, PAIP2B, PALM3, PAPSS1, PDIA2,
PELI2, PER3, PGA3, PGA4, PGC, PIK3C2G, PLEKHH3, POPDC3, PPM1H, PRDM16, PSAPL1, PSCA, PSG2, PTF1A, PTGR1, PTPRZ1, RAB11FIP2, RAB27B, RAB3D, RAB6B, RBPJL, RDH12, REC8, RHOBTB1, RIC3,
RIPK4, RP1, RP11-146B14.1, RP11-350O14.18, RP11-435I10.4, RP11-459D22.1, RP11-834C11.7, RPRM, SERPINA4, SH2D4A, SH3GL2, SIDT2, SIM2, SLC1A2, SLC26A9, SLC29A1, SLC38A11, SLC41A2, SLC5A5, SLC9A4, SLC9A7, SMIM11, SNTB1, SOX2, SPTSSB,
SSTR1, SULT1C2, SULT2A1, SVIP, SYCP2, SYTL1, TCEAL2, TFF2, TMED6, TMEM151A, TMEM38A, TMEM97, TOM1L1, TRIB2, TRIM50, TRIM74, TSC22D3, UMAD1, VSIG1, ZNF204P, ZNF33B, ZNF503, ZNF579, ZPR1, ZSCAN31

Down-regulated or lower (250):
GPNMB, NOTCH1, LGALS3, TYROBP, SPON1, APOE, S100A10, MYO1F, TRABD2A, CLDN7, GBP1, BAIAP2L2, FN1, ANGPTL1, TMC6, PAX4, DOK3, CD3D, SLA, ETS2, SLC6A8, L1TD1, TFF3, CD84, HLA-DPB1,
AGMAT, CXCL9, PTPRO, STAT1, IFI30, E2F3, MUC12, MS4A7, CTSC, SI, PLEK, CASP5, GPA33, NLRC5, TNFAIP2, CLCA1, MARVELD3, SOCS3, COXFA4L3, P2RY1, SH3KBP1, CTSS, CYBB, FCGR2A, MMP3,
C2, SLC27A2, PRELP, SLC38A1, ANPEP, ATP10B, LAPTM5, FAS, C1QA, CELF2, MYLK, MFSD2A, HLA-DRA, STAB1, HOXA11, BTN3A2, ITGB2, CYBA, CD163, FCER1G, COL14A1, FLVCR2, NKX2-3, FERP1, FABP1,
PRAC2, C1QC, CRYBG1, RNF186, MYB, ATP2C2, EPHA3, MPEG1, SH3BP1, GPR153, TRIM40, SLC39A8, MS4A6A, TMEM176B, PPP1R12B, MUC2, CLRN3, HCK, CD14, MYO7B, HOXA9, LCP1, OLFM4, AP000275.65, FYB1,
FGFBP1, CXCL10, ADAMDEC1, MAB21L2, SDS, CYP2W1, ITGAX, HCLS1, MATN2, SAMHD1, CD86, BDKRB2, LILRB4, EFNA2, HOXB7, HOXA13, BATF2, FIBCD1, TMEM150B, EPPK1, HLA-E, RP11-77K12.7, FCGR3A, IRF1, INSL5,
CMKLR1, CD300A, PYY, PTPRC, NRARP, MUC3A, LEFTY1, GUCY2C, ADH1B, MUC13, LUZP1, CTSZ, EPCAM, FOLR2, PKP2, HEPH, IGSF6, PTPRD, PARM1, PON2, PSMB9, TAP2, CDX1, EGF, AC069513.1,
CTSK, SIGLEC1, UPP1, IL32, ANXA13, MRC1, HLA-F, NCR3LG1, RETNLB, ABCC13, ATP1B3, AOAH, EPHB2, HRH1, LILRB2, PREP, MSR1, IL13RA2, LIPA, MALL, MYOF, CEACAM3, CDH17, EVX1, HOXA10,
SNORC, RP11-34P13.15, HLA-DMB, PLA2G2A, CCND2, GBP4, GBP5, MNMIP1, XDH, OR2A20P, SLCO2B1, SLAMF8, ATOH1, ANTXR2, LRATD1, CASP1, FUT6, CHI3L1, AC138517.6, NCKAP1L, NECTIN1, TNIP3, SH3BGRL3, ACHE, ADGRG7,
CD209, CYTH4, CLDN4, AC017081.1, LAIR1, CXCL1, GJB2, RIN3, NOX1, PAPSS2, EPB41L3, CD53, CDA, SMIM31, HOXB13, PIK3R5, EMP1, PRAC1, AC017081.3, VSIG4, HLA-DOA, EPB41L2, IFI16, C1QB, CD74,
GAL3ST2, MS4A4A, CCL15-CCL14, CORO1A, ASS1, ABHD11, GCG, RUBCNL, SULF2, STING1, RP11-1223D19.2, P2RX1, SIPA1L2, GALNT8, CR1, HLA-A, ACE, CALML4, PTGDR, CLDN3, FGL2, SHD, TAP1, ADGRF4, MUC4
